Set: GSE122067_3_v_0_mtch2_mouse
Species: Mus musculus (genes given as human orthologs)
Database: Harmonizome dataset RummaGEO Gene Perturbation Signatures
Description: 2il strain background c57bl/6 developmental stage e3.5 /variation wild type epiblast mouse embryonic stem cells (escs) vs cre af strain background c57bl/6 developmental stage e3.5 /variation mtch2 ko epiblast post implantation like cells (epilcs) (RummaGEO, )
Study: GSE122067
Link: https://rummageo.com/term-search?q=GSE122067
Set type: gene perturbation
Association: gene-gene perturbation associations by differential expression of genes across RNA-seq samples from NCBI GEO
Measurement: gene expression by RNA-seq

Increased expression (208):
CD276 TRAPPC10 AP1S3 CELSR2 PHC1 GPM6A USP44 OBI1 PCMT1 MMP14 SEL1L SLC7A7 SGSM3 RAB39B SOAT2 BRICD5 FAM124A SPINT2 KLHL7 XKR7 PARP12 SLC25A40 TMEM145 HES6 AJUBA
MAP7D3 SLC1A3 GCLC FLNC EFNB2 OTUB2 KLF7 CEBPG GNE SPATA13 ZBTB18 HRK SHISAL2A ZNF750 RARG HIPK1 BBC3 ETV4 MAPK4 STAU2 PCYOX1L EPPK1 ZMYND11 DUSP5 LIMCH1
FGFBP1 DNMT3A SLC20A1 TMEM229A LAPTM4A FKBP10 IPO13 MCAM RAPGEF5 CEMIP2 STC2 SPTA1 KCTD3 SPNS2 PMAIP1 PKDCC BMP1 VLDLR ARHGEF2 GLI1 CTXN1 SEMA6A RIGI LRATD2 CTR9
FKRP POU3F1 SPRED1 GFOD1 BCAR1 ANO2 CREB3L1 PACSIN2 SPOP SMAD7 POM121C URB1 BASP1 LIN28B SERPINE2 SACK1H SALL2 AKAP11 AGAP1 CRYZL1 KLF6 ZNF281 ADAMTS17 B4GALNT2 SHANK3
KLF9 KCNH2 CCDC85A TLCD3B ESRP1 CLDN1 HYCC1 REEP6 CACNG7 RRAGB KIF21B EVC ANKRD50 PCDH1 NRBP2 TRIM36 ENC1 PTHLH DAPK1 FZD7 MARVELD1 STRN4 CRYM DDX4 TRIM66
NAV2 COL27A1 DGKZ NEUROD1 PCDH11X SOX7 GRIK5 RASD2 SETD1B SEMA3E GSX1 FNDC1 SQSTM1 TRIM46 HOOK1 PEA15 ANGEL2 CACNA1G STEAP2 CASS4 SLC38A1 FAH SLC5A5 LRRFIP1 FAM13C
ATF5 C22orf15 CBY3 KIF26B THUMPD1 PLXNC1 SERINC1 SLC39A14 DDX5 AREL1 CRIM1 TEK MUC3A USP22 MAFK WSCD1 NBEA MPP7 ENOX1 TP73 BICDL1 CGNL1 SHISA2 DUSP6 UNKL
VGF GTSE1 ZRANB1 LEF1 KRT23 CCDC136 MACO1 ACAP3 EVC2 HIF1A SPINK1 TRIO CENPT RAB27A FOXP1 SLC35D1 NFX1 ARHGEF3 MAPKAPK3 RAP2B SLC6A9 AIRE PIM2 LRP2 ARL13B
LTN1 PLOD2 MTCL3 CCDC73 STAG2 DNAJC3 STEAP4 TMEM179

Decreased expression (237):
TDRP, SUN1, GALK1, SLC38A10, GALNT1, MAP2K6, TRPM4, ACACB, NUP210, CAMKK2, LRRC15, RAB38, PARD3, ACAA2, CLDN15, NYNRIN, SUZ12, SEMA5A, S100A13, LHFPL2, IGSF3, RANBP17, GRSF1, N4BP2, HK1,
CDK18, ANXA6, APOC1, FAM117A, PGM1, RALB, PHKA2, MOK, SSH1, NFATC2IP, FRY, TEX264, ATAD2B, ULK1, CHMP4C, KCNJ12, NANOG, RIMS1, AXIN2, C2CD2L, VPS54, CMTM6, UBXN11, LRIG1, SH2D4B,
FRMD6, CTIF, TTBK2, UBXN2A, LEPROT, EMC2, CREB3L2, CEP164, GSS, MTCH2, GIGYF2, EIF2B5, B4GALT5, B3GNT5, PRELID2, SCN3A, TFCP2L1, S1PR1, MLEC, BAZ2A, QPCT, EPHB4, YES1, RALBP1, SLC25A10,
VPS28, ALPL, GCK, RELB, MALL, TES, PTGFRN, FANCM, SNX18, ETV6, ASB8, MGAT5, UGP2, HDAC7, RNF19B, PIP4K2C, OAT, KIRREL1, QKI, GPD1L, SLC5A6, FRYL, OCRL, SLC44A1, C1orf115,
NSF, SLC52A3, IRF9, CALCOCO2, TMEM50B, HAUS1, FZD10, SLC15A1, DOCK7, CXCL14, UQCRH, FASTKD1, SLC18B1, CISD3, RND3, PDXK, SLC25A20, ZNF667, SLC24A5, DMXL1, GADD45B, ACP3, SORBS1, PRKCI, SLIT2,
PCSK6, EEF2KMT, FRMD4A, NUDT17, ECHDC2, PRICKLE2, DNA2, PHKG1, LRRIQ4, TSPAN14, LRRC34, DUSP14, TEAD4, MIER3, CLOCK, FAM53B, TBC1D13, TFRC, SMG1, PHYKPL, PPOX, PRKCG, ELF3, MFN1, MC5R,
NOD1, SLC39A11, SPICP3, CCND3, WFDC2, SLC45A3, BCORL1, MYL11, USP9X, WDR76, PRDM14, RTN4, TTYH2, BCL2L14, RMC1, SSNA1, ISM2, REC8, TMTC4, SAAL1, ARL6IP1, TRPM1, PLEKHG3, LCP1, GLTP,
BAZ2B, NINL, ZMYM4, CKB, NOVA1, ADAM11, A4GALT, KIF5A, ACKR3, EPN2, LIMA1, SLCO4C1, SLC40A1, TFAP2C, USP46, MTARC2, PIGA, CA8, TK1, PDIA5, AKAP1, AEBP2, SMTNL2, COIL, TST,
RGCC, MEX3B, PTTG1, SDC2, TBC1D25, P4HTM, ADIPOR2, RALGAPA2, TRAM1, MACROH2A1, MPI, TNNI1, KDM3B, ZFHX2, RERG, FAM234A, IKBIP, TRPS1, CHEK2, ADCK5, ERP44, FAM81A, DENND4B, BRCA2, AGFG1,
LYST, TLE5, ZNF148, AMT, RNPEP, DPPA3, XYLB, TRAPPC1, PTTG1IP, GABARAPL2, ZNF292, EFNB3
